Set: citalopram-3903
Species: Homo sapiens
Database: Harmonizome dataset CMAP Signatures of Differentially Expressed Genes for Small Molecules
Set type: small molecule perturbation
Association: gene-small molecule associations by differential expression of gene following small molecule perturbation
Measurement: gene expression by microarray

Increased expression (97):
ACACB, ACRV1, ACSBG1, AKAP7, AMPD3, APAF1, ARHGAP26, ARSD, ASIC1, BATF3, BAZ2A, CAMK4, CAMKK2, CASS4, CCPG1, CCRL2, CDC42EP3, CDKN2A, CHERP, CNOT2, CUX2, DAPK2, DGKQ, DMP1, DNASE1L2,
DNPH1, DRD2, DST, DUSP1, ECPAS, EDA, EMID1, EPHB2, EXOC6B, FABP2, FBXO21, FLJ11292, GAB1, GNPTAB, GPR137, GREB1L, HFE, HNRNPA3P1, ICAM4, ICOS, ICOSLG, IFI16, IGF1, KCNJ5, KEL,
LCAT, MARK4, MEAK7, MMP20, MTHFR, MX1, NAT2, NR2F1, NR6A1, NUP188, NYNRIN, OR12D2, OR1G1, PCDHGA3, PCDHGB5, PEX3, PFKFB2, PLCH2, PROP1, PTGDS, PTGER3, RAB40C, RBMS2, RCBTB2, RECQL5,
RORA, RPL7, RUSC2, SAA4, SCN10A, SIM2, SLC13A2, SOX2, SPRR3, STK24, TAPBP, TBX10, TBXA2R, TJAP1, TMEM158, TPSAB1, TRIL, TRIM14, TRMT9B, VAV2, VCX2, WHRN

Decreased expression (97):
- ACTL8 (actin like 8)
- SCML2 (Scm polycomb group protein like 2)
- RAI2 (retinoic acid induced 2)
- NME5 (NME/NM23 family member 5)
- B3GNT4 (UDP-GlcNAc:betaGal beta-1,3-N-acetylglucosaminyltransferase 4)
- EMSY (EMSY transcriptional repressor, BRCA2 interacting)
- C8orf44 (chromosome 8 putative open reading frame 44)
- ZNF623 (zinc finger protein 623)
- NALF1 (NALCN channel auxiliary factor 1)
- UBQLN4 (ubiquilin 4)
- PODXL (podocalyxin like)
- RELB (RELB proto-oncogene, NF-kB subunit)
- HIVEP3 (HIVEP zinc finger 3)
- DVL1 (dishevelled segment polarity protein 1)
- MRPL52 (mitochondrial ribosomal protein L52)
- ASAP1-IT1 (ASAP1 intronic transcript 1)
- H2AC14 (H2A clustered histone 14)
- ZNF134 (zinc finger protein 134)
- C8ORF60
- FKBP1B (FKBP prolyl isomerase 1B)
- ERCC2 (ERCC excision repair 2, TFIIH core complex helicase subunit)
- ENO3 (enolase 3)
- LYL1 (LYL1 basic helix-loop-helix family member)
- USP19 (ubiquitin specific peptidase 19)
- PIM1 (Pim-1 proto-oncogene, serine/threonine kinase)
- MAPKBP1 (mitogen-activated protein kinase binding protein 1)
- KLK8 (kallikrein related peptidase 8)
- DGKE (diacylglycerol kinase epsilon)
- CATSPERZ (catsper channel auxiliary subunit zeta)
- PIM2 (Pim-2 proto-oncogene, serine/threonine kinase)
- KCNN4 (potassium calcium-activated channel subfamily N member 4)
- H1-3 (H1.3 linker histone, cluster member)
- ELL (elongation factor for RNA polymerase II)
- MAP9 (microtubule associated protein 9)
- NEAT1 (nuclear paraspeckle assembly transcript 1)
- UBTD1 (ubiquitin domain containing 1)
- AMFR (autocrine motility factor receptor)
- ZNF76 (zinc finger protein 76)
- RCAN3 (regulator of calcineurin 3)
- MMP17 (matrix metallopeptidase 17)
- LRP2 (LDL receptor related protein 2)
- ACADS (acyl-CoA dehydrogenase short chain)
- ABL2 (ABL proto-oncogene 2, non-receptor tyrosine kinase)
- CLSTN2 (calsyntenin 2)
- CHRM3 (cholinergic receptor muscarinic 3)
- LIF (LIF interleukin 6 family cytokine)
- CCDC71 (coiled-coil domain containing 71)
- JMJD4 (jumonji domain containing 4)
- GPR176 (G protein-coupled receptor 176)
- PRSS53 (serine protease 53)
- SEMA4D (semaphorin 4D)
- ACSL4 (acyl-CoA synthetase long chain family member 4)
- SLC12A8 (solute carrier family 12 member 8)
- SCARA3 (scavenger receptor class A member 3)
- RAB3IL1 (RAB3A interacting protein like 1)
- CUEDC1 (CUE domain containing 1)
- CYP26A1 (cytochrome P450 family 26 subfamily A member 1)
- DOC2A (double C2 domain alpha)
- STEEP1 (STING1 ER exit protein 1)
- ATP7A (ATPase copper transporting alpha)
- CLCN2 (chloride voltage-gated channel 2)
- NUDT18 (nudix hydrolase 18)
- SPTBN2 (spectrin beta, non-erythrocytic 2)
- PRELID3A (PRELI domain containing 3A)
- LRCH1 (leucine rich repeats and calponin homology domain containing 1)
- DPY19L1P1 (DPY19L1 pseudogene 1)
- PLXNA3 (plexin A3)
- VPS9D1 (VPS9 domain containing 1)
- SOAT2 (sterol O-acyltransferase 2)
- PITPNM1 (phosphatidylinositol transfer protein membrane associated 1)
- TSPYL2 (TSPY like 2)
- ECHDC2 (enoyl-CoA hydratase domain containing 2)
- SIGLEC15 (sialic acid binding Ig like lectin 15)
- H2BC4 (H2B clustered histone 4)
- FKRP (fukutin related protein)
- MGC12488
- HSD17B14 (hydroxysteroid 17-beta dehydrogenase 14)
- TMC7 (transmembrane channel like 7)
- OR1D2 (olfactory receptor family 1 subfamily D member 2)
- ZNF286A (zinc finger protein 286A)
- POM121 (POM121 transmembrane nucleoporin)
- PLEKHA2 (pleckstrin homology domain containing A2)
- PCOTH (prostate and testis expressed opposite C1QTNF9B and MIPEP)
- HTR1E (5-hydroxytryptamine receptor 1E)
- ZIC3 (Zic family zinc finger 3)
- CENPO (centromere protein O)
- MBNL3 (muscleblind like splicing regulator 3)
- CORT (cortistatin)
- HYI (hydroxypyruvate isomerase (putative))
- COL4A5 (collagen type IV alpha 5 chain)
- SPINK5 (serine peptidase inhibitor Kazal type 5)
- ERN2 (endoplasmic reticulum to nucleus signaling 2)
- LOC729164
- MAOB (monoamine oxidase B)
- MTA2 (metastasis associated 1 family member 2)
- FOXI1 (forkhead box I1)
- WDR33 (WD repeat domain 33)
